Foxp1 Development Lung Adenocarcinoma GSE108500 1
Homo sapiens, Enrichr library RNAseq Automatic GEO Signatures Human

Study: GSE108500
Set type: genes differentially expressed between conditions of a GEO RNA-seq study

Up-regulated or higher (250):
LPCAT1, CMBL, SAA1, VTCN1, CYBRD1, PLXNA1, ABCC4, SERPINH1, S100A9, LRRC32, RAPGEF1, PKP4, TCF7L1, SPNS2, KLF8, LCN2, TCF3, MKNK2, PLXNA2, GNG7, TMEM63A, PRSS23, MEIS3, CABIN1, CLSTN1,
FGFR3, S100A8, PI3, DLG5, AKR1C2, SYT7, NES, CTSD, PAPSS2, APLN, MEX3A, BICD2, ECE1, EMP2, KDM2A, THBS1, GLE1, TLE3, CLU, SAA2-SAA4, FBLN1, COL8A1, SCARA3, NCSTN, DENR,
SLC1A3, HTATIP2, FECH, GANAB, MYBL2, KMO, SMAD1, PTPA, MAP3K1, TM4SF1, IL17RC, CACNG4, VOPP1, EPHX1, PCDH7, PCNX3, SCPEP1, RXRA, AMOT, KCNN4, MESD, ILRUN, CALB2, BCL6, SERINC2,
TSPAN17, GABBR2, UGT1A1, PATJ, ZCCHC2, PHGDH, GNAI2, CEMIP2, FAM234A, NFIA, CENPF, AKR1C1, KIAA1671, TNS1, HTT, KLHDC3, PIR, TPM4, SLC12A2, PERP, PEG10, DAG1, SCNN1A, TRIB2, PTK2B,
NR0B1, CBLB, TMEM164, IL17RE, WNT6, NASP, SLC48A1, PODXL2, ABCC3, DEPP1, PHACTR2, IVNS1ABP, LTBP1, TP53I11, MAZ, JPH2, ICOSLG, SULF2, CD164, FARP1, ACE2, COL4A1, MEGF9, DHTKD1, EPB41L1,
NEURL1B, NFE2L1, OGFR, SOD2, MAN1A1, TLE5, CACFD1, SIPA1L1, IGFBP5, HDAC5, COL12A1, STAT3, B2M, PDZK1IP1, EPHA4, EPS8, DYNLL2, MYPN, NCAPD2, TFPI2, CYTH1, ARID5B, ALDH1A1, MGP, SMARCA1,
PIK3R3, NHSL3, CHST14, FOXC1, ZDHHC16, HMGB3, G3BP2, IGSF3, FOXJ1, CARD11, IGFBP3, ZMYM3, IFT122, LY6E, RNF24, PPARA, SERPINE2, NUMA1, HDLBP, RASL11A, BST2, CDK14, L1CAM, EPN1, PGCKA1,
AGBL5, NUP210, TGFBR1, CDK5RAP2, OGFRL1, RIT1, PRR14L, MYO18A, TCOF1, FOXP4, PPT1, PTPRG, PFKL, IFT27, SPP1, C1RL, TRAF3, ME1, ARHGAP35, PHTF1, ADORA2A, BIRC5, CASP7, JDP2, CPVL,
CALR, WBP11, CTSC, RP5-1187M17.10, PLPP3, SAA2, ELFN2, MEGF8, HSDL2, GBP2, ARHGAP21, ZNF664, MARCKSL1, BBS1, SEPTIN9, SUN2, CSF1, SYNE2, APOL1, LIMCH1, KIAA1217, HLA-C, LIPK, C1R, ZNF845,
GPX2, PANX2, WNT9A, PLCE1, ITGB8, MUC16, RHOB, OPN3, ARHGEF9, GJA5, ALDH6A1, ERMP1, CDK16, NOLC1, GALNT12, C1S, B4GALT5, PRKCSH, AKR1C3, P2RY6, EMID1, LDOC1, TNC, ZW10, NCOA3

Down-regulated or lower (250):
AADAC, ABCA1, ACSL4, ACTG1, ACTN4, ADAM8, ADAMTSL4, AHNAK2, AKAP12, ALDH1A3, ALDH3A1, AMIGO2, ANKRD1, ANXA2, ANXA3, ANXA8, ANXA8L1, AREG, ARL5B, ARPC1B, ATP6V1E1, AXL, BMAL2, BMP4, BTBD3,
BZW1, C12orf57, C19orf33, CACUL1, CAPN2, CAPN8, CAPRIN2, CAPZA1, CAV2, CAVIN3, CCBE1, CCDC9B, CCND1, CD44, CD68, CDCP1, CDKN1A, CEACAM6, CLDN1, CLDN12, CLDN9, CNN3, CNOT11, COL6A1, CORO1C,
CPA4, CSRP1, CST6, CSTB, CYSRT1, DAPK3, DDX47, DKK1, DMKN, DNMBP, DUSP4, DUSP7, DYNC1H1, ECM1, EGFR, EIF5, ELK3, EMC4, EML2, EMP1, EMP3, EPHA2, EREG, ETS1, F2RL1,
F3, FAM43A, FBXO27, FDFT1, FERMT1, FHL2, FJX1, FLNB, FOSL1, FRMD6, FSTL3, FTH1, FTL, G3BP1, GADD45A, GCH1, GDA, GJB3, GLS, GMFB, GNG5, GOLM1, GPR78, GPR87, GSKIP,
GSN, GSTM4, HEG1, HMGA1, HMGA2, HMGCS1, HPCAL1, IDI1, IGF2, IGFBP2, IGFBP6, IGFN1, IL11, IL18, ITGA2, ITGBL1, JPT1, KRT17, KRT18, KRT19, KRT6A, KRT7, KRT8, KRT80, KRT81,
LAGE3, LAMA3, LAMB3, LAMC2, LCP1, LDHB, LIF, LINC02693, LIPE, LIPG, LRRC75A, MAFF, MAPK8, MAPK8IP3, MARCHF4, MED10, MICB, MITF, MLPH, MOB4, MSLN, MSMO1, MT2A, MYADM, MYEOV,
MYH15, MYL12A, MYL12B, MYO1E, MYOF, NAV3, NCEH1, NETO2, NF2, NSDHL, OCIAD2, OLA1, P4HA2, PACSIN3, PAWR, PCYT1A, PDLIM7, PFN1, PHLDA1, PHLDB2, PIGT, PIP4K2C, PLAU, PLAUR, PLCXD2,
PLK3, POLM, POLR3G, PRDX3, PRELID3B, PRMT5, PROSER2, PRRG1, PSCA, PSMD2, PVR, PYGL, QSOX1, RAB32, RAB3B, RCOR1, REEP5, RGMB, RIN1, RPL26, RPL29, RPL35A, RUFY2, RUSC2, SCD,
SCD5, SCEL, SEC14L2, SEC23B, SEC61G, SELENOT, SERPINB8, SERPINE1, SFXN1, SH2D3A, SH3BGRL3, SH3BP4, SLC22A31, SLC25A24, SLC25A30, SLC43A3, SLCO1B3, SLCO4A1, SMTN, SMURF2, SOCS2, SOCS3, SPHK1, SPRY4, SPRYD7,
SQLE, SRM, STC2, STX1A, TAF13, TGFA, TMEM132A, TMEM154, TMEM156, TNFAIP3, TNFRSF12A, TNS4, TRBC2, TRNP1, TSPAN14, TUBB6, TWF1, TXLNA, TYMP, UGCG, VDAC1, WDFY1, WWTR1, ZBED2, ZNF185
